Gene set: K562 MOCETINOSTAT 100NM 24H
Species: Homo sapiens
Database: Enrichr library Sciplex Drug Perturbation Signatures 2025
Set type: genes differentially expressed after treatment with a drug or compound
Resource: https://jaspar.elixir.no/

Up-regulated or higher (499):
ABHD18, ABHD3, ABHD5, ABL2, ACSL4, ACTG1, ACTN4, ACVR1, ADCY8, ADGRB3, ADGRL1, AFDN, AFF1, AGPAT4, AGTPBP1, AHCYL1, AHNAK, ALDH1A2, ALKBH5, AMBRA1, ANAPC5, ANKIB1, ANKRD28, ANO10, ANXA1,
ANXA4, APPBP2, AQR, ARHGAP12, ARHGEF12, ARHGEF3, ARID5B, ARL6IP6, ASH2L, ASPM, ATAD2, ATG5, ATP11A, ATP11B, ATP2B1, ATP2B4, ATP6AP1, BABAM2, BAZ1B, BBS9, BCAS3, BCAT2, BICD1, BMP2K, BNIP3L,
BRD4, BRWD1, BSG, BTBD9, CACYBP, CAMKMT, CAMSAP2, CAMTA1, CANX, CAP1, CAVIN1, CBL, CCDC32, CCND3, CCT5, CDC14A, CDC45, CDK8, CELF1, CENPK, CFAP161, CHCHD2, CHCHD3, CHD1, CHD8,
CHML, CHST11, CLEC16A, CLSTN1, CLYBL, CNIH3, CNKSR3, CNOT10, COA1, COPA, CORO1C, COX6C, COX8A, CPEB4, CPED1, CRADD, CSPP1, CTNND1, CYB561, DAD1, DDB1, DENND4A, DENND5B, DESI2, DFFA,
DHRS2, DIAPH3, DIPK1A, DLGAP3, DMWD, DMXL2, DNAJC1, DNAJC6, DNM3, DOCK11, DOCK2, DST, DTL, DYNC1H1, E2F7, EDEM3, EEF2, EFHC1, EGLN3, EIF2A, EIF2AK1, EIF3I, ELF2, ELOVL6, EML2,
EMSY, ENO1, ENSA, ERC1, ERO1B, EZH1, FAM135A, FAM178B, FAM184A, FAM20B, FANCL, FASN, FAXDC2, FBXL18, FLNA, FLNB, FNDC3B, FOXO3, FRMD3, FRMD8, FRYL, FTH1, FTL, FYCO1, FYN,
GAB2, GALM, GALNT10, GALNT6, GAPDH, GAPVD1, GATA1, GATA2, GIPC1, GLCE, GLO1, GLUL, GMCL1, GMPR, GNA12, GNAI3, GRB2, H2BC8, H3C4, HADHB, HBA1, HBE1, HBG1, HBG2, HDAC1,
HDAC2, HECTD4, HEMGN, HERC1, HIBCH, HLA-E, HMBS, HMGA1, HSP90AA1, HSP90AB1, HSP90B1, HSPA5, HSPA8, HSPG2, HYCC1, IFT52, IGF2BP3, IL12RB2, IL23R, IL6ST, INSIG1, INVS, IQGAP2, IQSEC1, ISG20L2,
ITGA5, KAZN, KDM6A, KDM7A, KEL, KHDRBS1, KIF1B, KIF5A, KLHL29, KMT2C, KNTC1, KPNA4, KRT18, KRT19, KRT8, KSR1, LARP4B, LEPROT, LIN54, LOC112694756, LPCAT3, LPGAT1, LRIG2, LRPPRC, LRRC59,
LRSAM1, MAGI3, MAML2, MAN1A1, MAP1B, MAP2K5, MAP7, MARK3, MAX, MBNL1, MBOAT7, MCM9, MECP2, MED15, MED23, MFGE8, MFSD12, MGME1, MICU1, MKNK1, MON2, MORC3, MOSMO, MRPS18B, MTPN,
MYH9, MYLIP, MYO1D, MYO1F, NABP1, NAV1, NBAS, NCAPD2, NDUFA10, NDUFAF2, NECTIN2, NIPSNAP2, NKTR, NMU, NPAS1, NPL, NPM1, NQO2, NUBPL, NUDT3, NUMA1, NUP214, NVL, OAZ1, OGA,
ORAI2, OSBPL6, OSBPL8, PABPC1, PAPSS1, PDIA3, PDLIM5, PDSS2, PDZD8, PFKFB3, PGPEP1, PHB2, PHF21A, PI4KA, PIAS1, PICALM, PIEZO1, PIP4K2A, PKM, PLD3, PLEKHA8, PNCK, POLD3, POLH, POLR2E,
POTEF, POU2F1, PPARGC1B, PPIB, PPM1H, PPP1R12A, PRELID2, PRKCB, PRKCSH, PRKN, PRRC2C, PSMA1, PSMB1, PSMD2, PTGES3, PTP4A2, PTPN1, PTPRJ, RAB11FIP1, RAB1A, RAB31, RAB5A, RABEP2, RABGAP1, RABGAP1L,
RACK1, RAD51B, RAD9A, RALA, RAP1B, RAPGEF2, RARS2, RB1CC1, RBM15, RBMX, RCOR1, REEP5, RELN, RERE, RHOBTB3, RIPOR3, RLF, RNF10, RNF138, RNF4, RO60, ROCK2, RPL12, RPL13A, RPL14,
RPL15, RPL18, RPL28, RPL29, RPL3, RPL32, RPL7, RPLP0, RPLP1, RPS12, RPS14, RPS15, RPS16, RPS17, RPS18, RPS2, RPS29, RPS6, RPS6KA3, RPS8, RREB1, RSL1D1, RTN4, RUVBL2, RYBP,
RYR1, SAMD4B, SARS2, SASH1, SCARB1, SCMH1, SERPINB1, SESN2, SET, SETX, SF3B3, SFTPA2, SH3GL3, SHQ1, SKA2, SLC17A5, SLC25A37, SLC2A3, SLC30A5, SLC35D4, SLC6A8, SMAD5, SMG7, SND1, SNRPB,
SNX4, SNX9, SORBS1, SPATA17, SPATS2, SPECC1, SPG11, SPIRE1, SRGAP2C, SSR3, ST3GAL2, ST6GAL1, STAT3, STIM1, STIM2, STMN1, STRBP, STX3, STX6, SUGCT, SWI5, SYNJ2, SYNRG, TAC4, TANC2,
TANGO2, TBC1D2, TBC1D22B, TBK1, TBL1X, TEAD1, TES, TET3, TEX15, TFRC, THRB, TLN1, TMEM135, TMEM161A, TMEM67, TNFRSF1B, TNIK, TNKS2, TNRC6B, TOP1, TOP6BL, TOR1AIP2, TOX4, TP53BP1, TRA2A,
TRIM25, TRUB2, TSNAX, TSPAN5, TTC28, TULP4, TXNIP, TYW1B, UBA52, UBA6, UBB, UBR3, UEVLD, UGCG, UGGT1, UQCRH, USP1, USP14, USP15, UVRAG, VCL, VEZT, VIM, VMP1, VPS13D,
VPS41, VTI1A, WDPCP, WDR26, WHRN, WWP1, XPO5, XPR1, XRCC2, YAF2, YES1, YIF1B, YY1, ZC3HAV1, ZER1, ZMYM4, ZNF124, ZNF292, ZNF367, ZNF609, ZNF780B, ZNF789, ZNF821, ZWILCH

Down-regulated or lower (499):
UBAP2L, JARID2, ADAMTS3, STT3A, NCOR1, TRRAP, DNPEP, GSK3B, ARHGAP24, CENPP, DDX6, SMAP2, ST3GAL3, STXBP5, SQLE, ANTXR2, PDE3B, NCOA6, CEP290, HOOK2, SKAP2, SCAF8, RABEP1, MRPS35, CDCP1,
KPNB1, SENP6, STAG2, EMP3, TRIM4, SMG5, PIGU, MACO1, MKI67, BTBD1, DCAF10, N4BP2L2, ARHGAP11B, DARS1, MPHOSPH9, USP32, SRSF4, SLC38A1, EIF4G1, ESRRB, AKAP11, POU6F2, SON, REEP3, PTPRC,
MGA, SH2B3, SEMA4B, RC3H1, PITPNA, JMJD1C, MTF2, MTMR3, MEIS2, ECPAS, ATXN7L1, UBE2E3, PI4KB, GPHRA, AP3B1, NRF1, RBM39, MBD5, DNAJC11, FBXL20, ANK1, SIPA1L1, PPP1CB, YDJC, CTSC,
NARS2, MCPH1, SLTM, TPST2, TBC1D5, AMMECR1, PDS5B, PPP2R5A, GPBP1L1, ZRANB3, SQSTM1, INO80, ZFX, ZKSCAN1, TUBA1B, RNF115, RINT1, SMAD2, BAZ2A, MLLT10, PDE7A, MORF4L2, MGAT5, LNPK, SMYD3,
CDC25C, AVL9, BDP1, HLCS, ELOF1, KIF14, CFH, BIRC6, SATB2, PUS7, UNC13D, LIN28B, PPP1R9B, GUSB, CBFA2T3, PTK2, TNPO1, KMT5B, NGLY1, TNRC18, BLTP3A, PPIP5K2, LMBR1, PHC3, WAC,
TENT2, CEP350, RORA, BAZ2B, PUM2, AAGAB, CDC73, NSD1, ZMIZ1, USP34, LIMD1, CLASP2, HNRNPU, RBM28, KAT2B, PHACTR2, USP47, METTL16, SKP1, EPC2, ATF7IP2, SPRED2, SRMS, METTL8, DMTF1,
R3HDM1, ETF1, NDUFAB1, SGMS1, KDM5A, PTPN7, CREBBP, WSB1, NFATC3, VAPA, PRKAR1B, ARHGAP6, FHIT, PRKRIP1, FBXO28, MED13L, GRB10, DYNC2I1, UPF2, HERC4, GABPB2, HERC2, TNPO2, ANKRD13C, CENPF,
EIF2S2, FUCA2, ANAPC1, CEP85, NOL4L, KDM3B, IGF2BP1, SLC6A6, TFCP2, CBFB, SUCLG2, CDK12, WNK1, ZNF644, CRPPA, NUP210, ARHGAP21, SLC25A21, BCAT1, SCD, CUL3, ANAPC10, ASXL2, ERI1, ACACA,
ADAM10, BCL2L13, ELP4, MSI2, RTN3, LARS2, TNPO3, SOX6, ATP2A2, XRCC5, PDIA5, TFPI, PSPC1, GSR, MTHFD1L, OPA3, HIVEP1, NSUN2, RBM6, TASOR2, PHACTR4, TMC6, PTPN2, PPP2CB, ATG13,
FDPS, SEC24A, NIBAN1, PLCL1, SLC9A1, ZEB2, DENND4C, RHAG, PRMT2, STK24, SPTA1, STAT5A, RABL6, BAZ1A, SPTBN1, TMEM87A, ZC3H8, GBE1, LIN9, SOS1, IL27RA, PAIP2, GOLPH3, INTS7, FANCC,
ATAD2B, DIP2B, PRKCA, KIAA0513, ROCK1, VIRMA, HPCAL1, MED13, CCNI, PLOD1, RASA2, SETD2, CDK6, LARP1B, CHD4, NUCKS1, KNL1, NNT, GNGT1, ANKRD13D, LDLR, UBE4B, ST8SIA6, XPO4, PTER,
KIF2C, MAU2, MEF2C, RNF213, DNAJB6, AFG3L2, LRP8, FOXK2, GCLM, SENP5, AKAP9, TTC7B, DHX9, PCED1B, NFIA, CDK13, DIDO1, RNF169, TANK, MAPK8, SLF2, KIF2A, RSF1, AGO3, ARID2,
COMMD10, ADNP, PHF19, CAPZA1, CUL1, TM9SF4, ZBTB44, XRN1, YTHDC1, EIF5B, ACAP2, RHOT1, TIMM9, PPP6R2, KANSL1, BRAF, ZFPM2, UBA2, ADGRV1, MUSK, HNRNPC, LASP1, PHF14, NIPBL, GNPDA1,
LRP12, DOCK8, YARS1, ETV6, ARHGAP15, MYADM, RPN2, NEDD4, STAU1, RPL27A, ZMYND8, KCNQ5, ABL1, HSPA9, ARB2A, EIF2AK4, ATG7, MVD, HDLBP, RBM33, EIF2B3, SLC5A3, NLRP1, KDM2B, SRRM2,
SCLT1, SHLD2, TSLIG1, LUZP1, TIMM23B, SEC11A, HP1BP3, TRPM7, FNBP1, ASH1L, GALNT5, NRDC, CSNK1G1, SREBF2, PKN2, PRKAR2B, CASC3, DCAF6, ZBTB35, NFAT5, ABHD2, POLR3C, RC3H2, P4HA1, ZBTB11,
PCDH9, RAB27B, KCTD20, ERBIN, GNB1, DEAF1, BICRAL, TUBB, NSRP1, CDC42BPA, BPTF, NF2, TRIM56, ARID1B, LONRF2, PIGN, MECR, ACLY, ZC3H4, FNDC3A, HIPK2, COMT, RANBP9, SLC71A2, ZNF106,
AIG1, EEF1D, TYW1, AGAP1, LONP2, APBA2, KRIT1, ESYT2, SHTN1, LRP10, ZC3H12C, SCN9A, TIAM2, RPL6, C2CD3, RHEB, EEA1, PARD3B, RAB7A, MAP3K20, TRIM24, P2RX1, WASL, CASS4, CUX1,
FAM13A, MED12, GALNT2, SCAI, DSG2, RNASE3, SCFD2, ZNRF3, TMED3, UBR5, NFX1, MACF1, RAB22A, CRKL, CTBP2, TTLL10, MTHFR, FNBP4, CTCF, MTREX, CAPZB, ARGLU1, UBXN7, WDR45, RPRD2,
MYO19, GGNBP2, IMMP2L, KPNA6, POGZ, CDC27, DROSHA, NUP93, LIMS1, NUP98, STAT5B, YTHDC2, ANGPT1, DYRK1A, SFPQ, PCM1, SIK3, CCAR1, PLAGL1, YWHAG, SOX5, ANKRD17, ARL15, ZBTB38, PLCB1,
CNTNAP2, SMARCC1, CTNNB1, ATF7IP, ADD3, BRIP1, CYRIB, ZCCHC7, KLHDC10, NMNAT1, CCDC88A, DHDDS, TUT4, PLEKHM2, GLMN, CARD11, HADHA, MCM7, SEMA3A, GTF2I, ANKRD11, PSMD5, RPL22, SEH1L
